# DAC-003

Organism: Homo sapiens
Source: Harmonizome dataset LINCS L1000 CMAP Chemical Perturbation Consensus Signatures
Set type: small molecule perturbation
Association: gene-small molecule associations by differential expression of gene following small molecule perturbation
Measurement: gene expression by L1000 assay

Increased expression (1):
IKZF1

Decreased expression (1):
- ZNF749 (zinc finger protein 749)
